# CPC008 A375 6H-tl hras26 brd-k01877528-10.0

Organism: Homo sapiens
Source: Enrichr library LINCS L1000 Chem Pert
Set type: genes differentially expressed after treatment with a drug or compound
Resource: https://clue.io/

Up-regulated or higher (112):
- AASS (aminoadipate-semialdehyde synthase)
- ABCA4 (ATP binding cassette subfamily A member 4)
- ACSF2 (acyl-CoA synthetase family member 2)
- ADH5 (alcohol dehydrogenase 5 (class III), chi polypeptide)
- AMZ2 (archaelysin family metallopeptidase 2)
- ARHGAP19 (Rho GTPase activating protein 19)
- ARHGAP22 (Rho GTPase activating protein 22)
- ARID5B (AT-rich interaction domain 5B)
- ART1 (ADP-ribosyltransferase 1)
- ASRGL1 (asparaginase and isoaspartyl peptidase 1)
- BIRC2 (baculoviral IAP repeat containing 2)
- C2orf68 (chromosome 2 open reading frame 68)
- CACYBP (calcyclin binding protein)
- CALY (calcyon neuron specific vesicular protein)
- CAPRIN1 (cell cycle associated protein 1)
- CARMIL1 (capping protein regulator and myosin 1 linker 1)
- CBLL1 (Cbl proto-oncogene like 1)
- CCL2 (C-C motif chemokine ligand 2)
- CD44 (CD44 molecule (IN blood group))
- CDC27 (cell division cycle 27)
- CDH6 (cadherin 6)
- CDKN2D (cyclin dependent kinase inhibitor 2D)
- CEP76 (centrosomal protein 76)
- CETN1 (centrin 1)
- CLDN7 (claudin 7)
- COPZ2 (coat protein complex I subunit zeta 2)
- CPD (carboxypeptidase D)
- CRBN (cereblon)
- DCAF11 (DDB1 and CUL4 associated factor 11)
- DDB1 (damage specific DNA binding protein 1)
- DGCR11 (DiGeorge syndrome critical region gene 11)
- DICER1 (dicer 1, ribonuclease III)
- DVL1 (dishevelled segment polarity protein 1)
- DYNC1LI2 (dynein cytoplasmic 1 light intermediate chain 2)
- EDA (ectodysplasin A)
- ERAL1 (Era like 12S mitochondrial rRNA chaperone 1)
- FAIM (Fas apoptotic inhibitory molecule)
- FLJ42627 (uncharacterized LOC645644)
- FLNA (filamin A)
- GAPDH (glyceraldehyde-3-phosphate dehydrogenase)
- GHR (growth hormone receptor)
- GRN (granulin precursor)
- GTF2H2B (general transcription factor IIH subunit 2B (pseudogene))
- GTF2H3 (general transcription factor IIH subunit 3)
- HIGD1B (HIG1 hypoxia inducible domain family member 1B)
- HIPK3 (homeodomain interacting protein kinase 3)
- HNF4G (hepatocyte nuclear factor 4 gamma)
- HOMER2 (homer scaffold protein 2)
- HSD17B11 (hydroxysteroid 17-beta dehydrogenase 11)
- HSP90B1 (heat shock protein 90 beta family member 1)
- HSPH1 (heat shock protein family H (Hsp110) member 1)
- IFNGR1 (interferon gamma receptor 1)
- IFT122 (intraflagellar transport 122)
- IGHM (immunoglobulin heavy constant mu)
- IL6ST (interleukin 6 cytokine family signal transducer)
- IMPG1 (interphotoreceptor matrix proteoglycan 1)
- INVS (inversin)
- ITM2B (integral membrane protein 2B)
- KANSL1L (KAT8 regulatory NSL complex subunit 1 like)
- KATNA1 (katanin catalytic subunit A1)
- KCNJ12 (potassium inwardly rectifying channel subfamily J member 12)
- KIF18B (kinesin family member 18B)
- KNL1 (kinetochore scaffold 1)
- LAP3 (leucine aminopeptidase 3)
- MAPKBP1 (mitogen-activated protein kinase binding protein 1)
- MELK (maternal embryonic leucine zipper kinase)
- NCK1 (NCK adaptor protein 1)
- NCKAP1 (NCK associated protein 1)
- NOTCH1 (notch receptor 1)
- NPEPL1 (aminopeptidase like 1)
- NPHP4 (nephrocystin 4)
- NPHS2 (NPHS2 stomatin family member, podocin)
- NPRL3 (NPR3 like, GATOR1 complex subunit)
- NPTN (neuroplastin)
- NR0B1 (nuclear receptor subfamily 0 group B member 1)
- NR0B2 (nuclear receptor subfamily 0 group B member 2)
- PAX4 (paired box 4)
- PDGFRA (platelet derived growth factor receptor alpha)
- PGAM1 (phosphoglycerate mutase 1)
- PKLR (pyruvate kinase L/R)
- PLCE1 (phospholipase C epsilon 1)
- PPCDC (phosphopantothenoylcysteine decarboxylase)
- PPP1CA (protein phosphatase 1 catalytic subunit alpha)
- PRKX (protein kinase cAMP-dependent X-linked catalytic subunit)
- PTK2B (protein tyrosine kinase 2 beta)
- PTMA (prothymosin alpha)
- PTN (pleiotrophin)
- RAP1GAP (RAP1 GTPase activating protein)
- REEP4 (receptor accessory protein 4)
- RNF34 (ring finger protein 34)
- RPA1 (replication protein A1)
- RPS6KB1 (ribosomal protein S6 kinase B1)
- RREB1 (ras responsive element binding protein 1)
- RTF2 (replication termination factor 2)
- SEC63 (SEC63 protein translocation regulator)
- SIGLEC8 (sialic acid binding Ig like lectin 8)
- SIRT3 (sirtuin 3)
- SMC1A (structural maintenance of chromosomes 1A)
- SMYD3 (SET and MYND domain containing 3)
- SPICE1 (spindle and centriole associated protein 1)
- SYK (spleen associated tyrosine kinase)
- TADA3 (transcriptional adaptor 3)
- TANK (TRAF family member associated NFKB activator)
- TLCD3A (TLC domain containing 3A)
- TNFRSF25 (TNF receptor superfamily member 25)
- UTP14A (UTP14A small subunit processome component)
- ZC3H7B (zinc finger CCCH-type containing 7B)
- ZNF148 (zinc finger protein 148)
- ZWILCH (zwilch kinetochore protein)
- ZWINT (ZW10 interacting kinetochore protein)
- ZXDB (zinc finger X-linked duplicated B)
- ZXDC (ZXD family zinc finger C)

Down-regulated or lower (58):
- ABCG1 (ATP binding cassette subfamily G member 1)
- ACAT1 (acetyl-CoA acetyltransferase 1)
- ADAM22 (ADAM metallopeptidase domain 22)
- ADCY2 (adenylate cyclase 2)
- ALMS1 (ALMS1 centrosome and basal body associated protein)
- ANKRD36BP2 (ankyrin repeat domain 36B pseudogene 2)
- AP1S2 (adaptor related protein complex 1 subunit sigma 2)
- ARHGAP25 (Rho GTPase activating protein 25)
- ARHGAP32 (Rho GTPase activating protein 32)
- ARHGAP33 (Rho GTPase activating protein 33)
- ARHGEF7 (Rho guanine nucleotide exchange factor 7)
- ASAP3 (ArfGAP with SH3 domain, ankyrin repeat and PH domain 3)
- ATF7IP (activating transcription factor 7 interacting protein)
- ATP6V1D (ATPase H+ transporting V1 subunit D)
- B3GAT3 (beta-1,3-glucuronyltransferase 3)
- B4GALT7 (beta-1,4-galactosyltransferase 7)
- BEX4 (brain expressed X-linked 4)
- C2 (complement C2)
- CCL5 (C-C motif chemokine ligand 5)
- CCNL2 (cyclin L2)
- CDC23 (cell division cycle 23)
- CDKN1C (cyclin dependent kinase inhibitor 1C)
- CLEC7A (C-type lectin domain containing 7A)
- CMKLR1 (chemerin chemokine-like receptor 1)
- CMPK1 (cytidine/uridine monophosphate kinase 1)
- CSTF1 (cleavage stimulation factor subunit 1)
- DCAF8 (DDB1 and CUL4 associated factor 8)
- DCLK2 (doublecortin like kinase 2)
- DEK (DEK proto-oncogene)
- DHRS9 (dehydrogenase/reductase 9)
- EGFR (epidermal growth factor receptor)
- EHMT1 (euchromatic histone lysine methyltransferase 1)
- EIF5A (eukaryotic translation initiation factor 5A)
- ESS2 (ess-2 spliceosome associated protein)
- FAM234B (family with sequence similarity 234 member B)
- GABRA4 (gamma-aminobutyric acid type A receptor subunit alpha4)
- GARNL3 (GTPase activating Rap/RanGAP domain like 3)
- GGA1 (golgi associated, gamma adaptin ear containing, ARF binding protein 1)
- GNAT1 (G protein subunit alpha transducin 1)
- GRIN1 (glutamate ionotropic receptor NMDA type subunit 1)
- HBB (hemoglobin subunit beta)
- KRIT1 (KRIT1 ankyrin repeat containing)
- LOX (lysyl oxidase)
- LPGAT1 (lysophosphatidylglycerol acyltransferase 1)
- MTCL1 (microtubule crosslinking factor 1)
- NALF2 (NALCN channel auxiliary factor 2)
- POP4 (POP4 ribonuclease P/MRP subunit)
- PTPN1 (protein tyrosine phosphatase non-receptor type 1)
- QTGAL (queuosine-tRNA galactosyltransferase)
- QTMAN (queuosine-tRNA mannosyltransferase)
- RAB31 (RAB31, member RAS oncogene family)
- RADX (RPA1 related single stranded DNA binding protein, X-linked)
- RALGDS (ral guanine nucleotide dissociation stimulator)
- RMC1 (regulator of MON1-CCZ1)
- SKIC2 (SKI2 subunit of superkiller complex)
- SMC4 (structural maintenance of chromosomes 4)
- TSPAN3 (tetraspanin 3)
- ZNF821 (zinc finger protein 821)
